Organism: Homo sapiens
Source: Enrichr library RNAseq Automatic GEO Signatures Human
Set type: genes differentially expressed between conditions of a GEO RNA-seq study

Up-regulated or higher (250):
ABCA1, ABCA12, ABCA4, AC009299.4, ACP6, ACSS1, ACTG1P17, ADARB1, ADGRL2, AGBL2, AKAP6, AL109923.1, AMN1, AMOTL1, ANKRD18A, ANKRD6, APH1B, ARHGAP30, ARL10, ARRDC3, BAGE2, BCHE, BP-21264C1.1, BTF3L4P2, C1QTNF6,
C3orf52, CACNA1F, CALD1, CAMK2B, CAMK2D, CATSPER2, CATSPER2P1, CCDC82, CCL28, CCT6B, CD5, CDC50A, CDH10, CEP290, CFAP70, CFHR3, CH507-145C22.2, CICP14, CLIP1, CMYA5, COL11A2, COL27A1, COL5A2, COQ10A, CRACD,
CRISP3, CT476828.21, CT476828.5, CT62, CTB-52I2.4, CTD-2132N18.3, CTD-2207O23.3, CTD-2574D22.6, CXXC4, DCBLD2, DCDC2, DEMA1, DNM1, DNM1P51, DST, EEF1B2P8, ELK4, ENC1, EPHB2, ERBB4, ERO1B, ESF1, FAT1, FBXO25, FGF7,
FMO4, FREM2, FUT9, G3BP2, GANAB, GASK1B, GOLGA6L5P, GOLGA8N, GPRASP2, GPRC5B, GRIK1, GRIK2, GSAP, GULP1, H4C15, HAAO, HDX, HSDL2, HSP90B1, IGDCC4, IKZF2, IL3RA, INPP4B, IQCN, ITIH4,
ITPR2, JMY, KBTBD11-OT1, KCNH5, KCNQ5, KLHL13, KSR2, LDHAL6CP, LIFR, LRRC37A11P, LRRK1, MAML2, MAN1A1, MAP1LC3B2, MDGA2, MESD, MRFAP1L1, MS4A14, MT-CO3, MT-ND3, MT-ND4L, MT-ND5, MTCO1P28, MTND1P23, MTND1P8,
MUC20, MUC6, MYO5A, NAALADL2, NBEA, NCAM2, NDST4, NEDD9, NEU4, NINL, NLRC3, NOXRED1, NPIPB11, NTN4, NWD2, OBSCN, OPHN1, P2RY10, PAFAH1B2, PALM3, PATL2, PCDHGB3, PCLO, PCSK5, PERP,
PHACTR2, PHF3, PHYH, PI15, PLA2G12A, POU2AF3, PPARGC1A, PPP1R3C, PPP2R3A, PRKG2, PRTG, PSMB8, RASGRP1, RBAK, RESF1, RHOBTB1, RHOBTB3, RIT1, RNF112, RNF144A, RNF43, ROBO2, ROCK1P1, RORC, RP11-111F5.5,
RP11-174O3.3, RP11-216M21.1, RP11-346M5.1, RP11-496H1.1, RP11-557C9.1, RP11-613M10.8, RP11-680E19.2, RP11-744O11.2, RP13-492C18.2, RP5-850E9.3, RPL11, RPL3P4, RPS15A, RPS23P5, RPS27, SCGB3A2, SETD7, SEZ6, SLC24A1, SLC33A1, SLC46A3, SLC60A2, SMIM11, SORBS1, SPATC1,
STRCP1, SULF1, SYTL2, TBC1D9, TCEA3, TEX14, TEX19, THEM4, THEM5, THSD7A, TM4SF18, TMEM108, TNNI1, TNXB, TRAF1, TRIM5, TRIM6, TRMT10A, TRPV5, TSPOAP1, TTC23L, TUB, TUBB3, TXLNB, TYRP1,
USP40, VCAN, YPEL2, ZBTB10, ZDBF2, ZDHHC11B, ZKSCAN8, ZMAT1, ZNF12, ZNF204P, ZNF248, ZNF252P, ZNF33A, ZNF33B, ZNF350, ZNF41, ZNF616, ZNF658B, ZNF664, ZNF761, ZNF763, ZNF836, ZNF84, ZSCAN29, ZW10

Down-regulated or lower (250):
ABCC11, ACLY, ACOX2, ADAM9, ADAMTS15, AGR2, AMMECR1, AP2S1, ARF3, ARF6, ARL6IP1, ASB13, ASF1B, ASS1, ATP1A1, ATP1B1, ATP6AP1, AURKA, B4GALT5, B4GAT1, BAMBI, BCL2L12, BIRC5, BOC, BPNT2,
BSCL2, BTBD3, C6orf89, C9orf152, CA12, CBFB, CCDC117, CCNA2, CCNB1, CCNB2, CCND1, CCND3, CCNF, CDC20, CDC25B, CDCA4, CDCA5, CDCA8, CDCP1, CDK2, CDK4, CDKN3, CELSR2, CKS1B, CLDN1,
CLDN7, CNBP, CNOT11, COPA, CRIM1, CRKL, CYBRD1, DAZAP2, DCTN5, DCTPP1, DHCR24, DHTKD1, DHX33, DNAJA2, DNAJC22, DSN1, DUSP4, E2F2, EBP, EIF3C, EIF3I, EIF4B, EIF4EBP2, EIF5A, ELK1,
ENPP1, ESPL1, FANCG, FASN, FASTKD4, FBXO5, FDFT1, FHL2, FOXM1, GATAD2A, GLO1, GPR157, GPRIN1, GRB2, GSTM1, GSTO1, GTSE1, H1-2, H1-3, H1-4, H1-5, H2AC14, H2AC20, H2BC17, H3C1,
H3C14, H3C15, H4C14, H4C4, HILPDA, HJURP, HSPA9, IDH2, IGFBP2, IGSF3, IL27RA, IPO13, ITGAL, JAK1, KCNK5, KIF18B, KIF20A, KIF22, KMT5A, KPNA2, KRT15, KRT18, KRT19, KRT8, LAMP2,
LAPTM4B, LBR, LDHA, LDLR, LFNG, LGALS1, LGALS8, LITAF, LRP8, MAP4K2, MAP6D1, MATN3, MCM4, MDGA1, MGAT2, MGP, MICB, MPP7, MYO19, MYO1D, MYOF, NBL1, NCAPD3, NDE1, NECAB2,
NEK2, NKAIN1, NNT, NOC4L, NQO1, NUP205, NUSAP1, NXPH3, PAQR4, PARK7, PGAM1, PHB2, PIMREG, PLEKHD1, PLK1, PLK2, PLXND1, PMM1, PNP, POLE3, POLH, PPM1F, PPP1CA, PRADC1, PRC1,
PRR11, PSMB3, PSMD10, PSME3, PSRC1, PTGER3, PTPN1, PTPRJ, PXMP4, RAB5IF, RANGAP1, RAPGEFL1, RHOA, RIPOR3, RNF11, RNF26, RP1-34B20.21, RPA1, RUMY1, RUMY3, RUMY4, SACK1D, SAPCD2, SCD, SELENOF,
SEMA3C, SERPINA6, SERPINI1, SH3BP4, SINHCAF, SLAIN2, SLC16A6, SLC25A10, SLC31A1, SLC6A6, SLC7A5, SLCO4A1, SMAD7, SNRPB, SOWAHA, SPTLC1, SRD5A3, ST3GAL1, STIMATE, SUV39H1, TAGLN2, TALDO1, TAP1, TFAP2A, TGFBR3,
TIMP2, TK1, TMEM50A, TMEM9B, TMPO, TMTC1, TOB1, TRIP13, TROAP, TRPS1, TSPAN3, TSPYL1, TUBA1B, TUBB4B, UBA1, UBE2C, UBE2S, UQCRC1, VKORC1L1, VPS39, WSB2, WT1, XBP1, XXYLT1, ZDHHC12

Gene set: Chipseq T47D Trps1 Chd4 GSE114213 2
Study: GSE114213
